# BRD-A70155556_NP-001236_HCC515_24.0_h_40.0_um

Organism: Homo sapiens
Source: Harmonizome dataset LINCS L1000 CMAP Signatures of Differentially Expressed Genes for Small Molecules
Set type: small molecule perturbation
Association: gene-small molecule associations by differential expression of gene following small molecule perturbation
Measurement: gene expression by L1000 assay

Increased expression (55):
UGDH PSD3 WASHC4 DMXL2 MKNK2 BASP1 RHOA BTG2 JUN ZMYND8 MLLT11 KLF6 MVP MUC1 GSN ARNT2 FABP3 C6orf62 CLCA2 CA2 BAMBI PRUNE2 SAT1 S100A14 CA12
MTSS1 ANPEP EPB41L3 CHST15 AKR1B10 TTC39A TUBB2A 1060P11.3 NDRG1 GREB1 TIPARP TXNIP XIST CD55 HSPA4 ATXN1 PLXNB2 HSPA1A AZGP1 TACSTD2 TUBA1A LYZ RSRP1 SERPINA1 TSC22D3
MAN1A1 SULT1C2 H2AC6 CELSR1 STAR

Decreased expression (65):
ADAMTS1, BARD1, CALD1, CCDC85B, CCN1, CCND1, CDC25A, CDC45, CDC6, CDCA4, CDK1, CNPY3, COL4A1, CTPS1, CXCL2, DHFR, DTL, EPHB2, EZH2, FABP7, FEN1, FOSL1, GADD45B, GINS2, HADH,
HDAC9, IFITM1, IGFBP3, IGFBP7, IL13RA2, ITM2A, MAP2K6, MCAM, MCM10, MCM2, MCM3, MCM5, MCM6, MYL9, NDRG2, OLFML3, PCNA, PHGDH, PLK1, POLE2, PROM1, PRSS23, RAD51, RFC2, RFC3,
RFC4, RGS2, RNASEH2A, SHQ1, SKP2, SNRPD1, SRSF3, SRSF7, SYNCRIP, TMEM97, TPM1, TRIP13, USP1, VRK1, ZWINT
